# BRD-K76401790_JNK-IN-5A_A549_24_h_0.12_um

Organism: Homo sapiens
Source: Harmonizome dataset LINCS L1000 CMAP Signatures of Differentially Expressed Genes for Small Molecules
Set type: small molecule perturbation
Association: gene-small molecule associations by differential expression of gene following small molecule perturbation
Measurement: gene expression by L1000 assay

Increased expression (22):
- 1060P11.3
- ATF3 (activating transcription factor 3)
- CAV2 (caveolin 2)
- CCN1 (cellular communication network factor 1)
- EGR1 (early growth response 1)
- FOSL1 (FOS like 1, AP-1 transcription factor subunit)
- GADD45A (growth arrest and DNA damage inducible alpha)
- H1-2 (H1.2 linker histone, cluster member)
- H2AC6 (H2A clustered histone 6)
- H2BC12 (H2B clustered histone 12)
- H2BC12L (H2B clustered histone 12 like)
- H2BC5 (H2B clustered histone 5)
- HMOX1 (heme oxygenase 1)
- IER5 (immediate early response 5)
- KLF6 (KLF transcription factor 6)
- LAMP3 (lysosome associated membrane protein 3)
- MAGEA1 (MAGE family member A1)
- MAGEA12 (MAGE family member A12)
- NPR3 (natriuretic peptide receptor 3)
- SERPINE1 (serpin family E member 1)
- SESN1 (sestrin 1)
- VEGFA (vascular endothelial growth factor A)

Decreased expression (17):
- MELK (maternal embryonic leucine zipper kinase)
- UBE2C (ubiquitin conjugating enzyme E2 C)
- NUSAP1 (nucleolar and spindle associated protein 1)
- RFC2 (replication factor C subunit 2)
- CYBA (cytochrome b-245 alpha chain)
- LXN (latexin)
- ATAD2 (ATPase family AAA domain containing 2)
- RRM2 (ribonucleotide reductase regulatory subunit M2)
- SLC2A10 (solute carrier family 2 member 10)
- HES1 (hes family bHLH transcription factor 1)
- IGFBP5 (insulin like growth factor binding protein 5)
- MAD2L1 (mitotic arrest deficient 2 like 1)
- CEMIP (cell migration inducing hyaluronidase 1)
- RAD51AP1 (RAD51 associated protein 1)
- TOP2A (DNA topoisomerase II alpha)
- CDK1 (cyclin dependent kinase 1)
- S100A8 (S100 calcium binding protein A8)
